Gene list: Down-regulated Genes In Brainstem Of HD Q175 Mice PMID26900923
Species: Mus musculus
Database: Enrichr library HDSigDB Mouse 2021
Study: PMID:26900923
Set type: gene signatures collected for Huntington's disease research
Resource: https://www.hdinhd.org/

Genes (225):
Aacs, Abhd3, Acat2, Acsl3, Acsm3, Acss2, Adcy7, Agt, Aldoc, Ankrd13d, Apold1, Arc, Arhgdig, Arsg, Aspa, Atl2, Atp13a4, Atp1b3, Atp6v1g2, B4galnt4, Baalc, Btbd16, Btbd17, C1qtnf12, Cbln1,
Cbs, Ccp110, Cdc42ep2, Cdc42ep4, Cep19, Chgb, Cldn11, Clmn, Cpe, Dao, Depdc1b, Desi1, Dgat2, Dhcr24, Dhcr7, Dmbx1, Ece2, Efhd1, Enho, Ephx1, Epn2, Erbb3, Erbin, Etnppl, Fa2h,
Fabp5, Fads1, Fads2, Fam53b, Fdft1, Fdps, Fgfr2, Fgfr3, Fjx1, Flvcr1, Fnbp1, Fras1, Fth1, Gabbr1, Gatm, Gja1, Gjc3, Glrx2, Glud1, Glul, Golga7b, Gria1, Grin2c, Grk3, Grm3,
Gsg1l, Gss, Gstm2, Hebp1, Hes5, Heyl, Hid1, Hmgcr, Hrh1, Hsd11b1, Hsd17b7, Htt, Idi1-ps1, Igsf1, Il33, Inpp5f, Insig1, Iqcb1, Itga7, Itih3, Kazn, Kcna6, Kcnip3, Kcnk13, Kctd3,
Kctd5, Kif13b, Kirrel3, Ldb3, Ldlr, Lgi4, Lin28b, Lrig1, Lrp4, Lss, Magel2, Mal, Map6d1, Mapkapk3, Megf11, Mir1249, Mmd2, Mobp, Mras, Mrm1, Msantd1, Msmo1, Mthfr, Mtss2, Mvd,
Mvk, Myh6, Ndrg2, Nectin1, Ngfr, Nhlrc4, Niban2, Nkain4, Nrarp, Nrsn2, Nsdhl, Ntsr2, Opn4, Paqr6, Pcyt2, Pde8a, Pdlim2, Pex5l, Pgm1, Phka1, Phlpp1, Piga, Pitpnc1, Pla2g7, Plekho2,
Plp1, Plpp3, Pls1, Pmm1, Pmp22, Pnma3, Ppp1r3c, Pradc1, Prkag3, Prnp, Proca1, Prr18, Prxl2a, Ptprd, Qdpr, Rab37, Rcn2, Rdh11, Rhog, Rimklb, Rnf7, Ryr1, S1pr1, Sack1d, Sall2,
Sc5d, Sema4a, Septin11, Septin5, Septin7, Sfrp5, Sfxn5, Slc1a2, Slc25a1, Slc25a18, Slc29a1, Slc31a1, Slc35f2, Slc6a11, Slc7a10, Sparc, Sparcl1, Spock3, Sqle, Syp, Tfdp1, Thy1, Tkt, Tlcd1, Tm7sf2,
Tmc7, Tmeff1, Tmem179, Tmem25, Tmem97, Tmod1, Tmprss7, Tnfaip6, Tppp, Tprkb, Trim59, Trnp1, Tspan2, Tspyl2, Tst, Ttyh1, Ubap1l, Unc5b, Vegfa, Vwa1, Wdr6, Ypel2, Ywhah, Zfp14, Zranb2
